Gene list: CPC002 HCC515 6H-brimonidine-10.0
Species: Homo sapiens
Database: Enrichr library LINCS L1000 Chem Pert
Set type: genes differentially expressed after treatment with a drug or compound
Resource: https://clue.io/

Up-regulated or higher (28):
- APOOL (apolipoprotein O like)
- CIB2 (calcium and integrin binding family member 2)
- ARHGAP25 (Rho GTPase activating protein 25)
- ASPH (aspartate beta-hydroxylase)
- CCT8L2 (chaperonin containing TCP1 subunit 8 like 2)
- BAHD1 (bromo adjacent homology domain containing 1)
- GSDME (gasdermin E)
- ATG3 (autophagy related 3)
- CCZ1 (CCZ1 vacuolar protein trafficking and biogenesis associated)
- TOP2A (DNA topoisomerase II alpha)
- CD4 (CD4 molecule)
- WDR26 (WD repeat domain 26)
- DEXI (Dexi homolog)
- MOCS2 (molybdenum cofactor synthesis 2)
- CYP2W1 (cytochrome P450 family 2 subfamily W member 1)
- C6orf62 (chromosome 6 open reading frame 62)
- RENBP (renin binding protein)
- PMPCA (peptidase, mitochondrial processing subunit alpha)
- HFE (homeostatic iron regulator)
- ALPL (alkaline phosphatase, biomineralization associated)
- ERG (ETS transcription factor ERG)
- PNLIPRP2 (pancreatic lipase related protein 2 (gene/pseudogene))
- VIPAS39 (VPS33B interacting protein, apical-basolateral polarity regulator, spe-39 homolog)
- CD3G (CD3 gamma subunit of T-cell receptor complex)
- HLA-DRA (major histocompatibility complex, class II, DR alpha)
- PPP1R17 (protein phosphatase 1 regulatory subunit 17)
- MTMR7 (myotubularin related protein 7)
- FAM149B1 (family with sequence similarity 149 member B1)

Down-regulated or lower (40):
CASKIN2, YIPF1, RPL18, GJD2, GRB10, DNMT1, FDFT1, LINC00574, PLSCR1, PKLR, HOXD10, CXCR5, DHDDS, BNC2, PATJ, MLEC, ASRGL1, CDHR1, WASHC3, TJAP1, TCP11L1, SFRP1, AOAH, PPP1R14B, CD86,
UBR7, GRK6, SOX11, RBKS, CEP97, JADE2, RFC2, CTSD, RB1, MYBL2, BEX4, PSMB5, ATRAID, GMNN, DRAP1
